Organism: Homo sapiens
Source: Harmonizome dataset NIBR DRUG-seq U2OS MoA Box Gene Expression Profiles
Set type: drug perturbation
Association: gene-drug perturbation associations by differential expression of gene following drug perturbation
Measurement: gene expression by RNA-seq

Increased expression (2):
RPL31, PYY

Decreased expression (1):
- MCAM (melanoma cell adhesion molecule)

Set: CB-13-OP88_0.01uM
Dose=0.01uM, Benzil, Carboxylesterase Inhibitors targeting CES1, CES2, CES3, CES1P1, CES5A (Novartis, 8651)
Link: https://pubchem.ncbi.nlm.nih.gov/compound/8651
